# CPC006 A549 24H-curcumin-48.0

Organism: Homo sapiens
Source: Enrichr library LINCS L1000 Chem Pert
Set type: genes differentially expressed after treatment with a drug or compound
Resource: https://clue.io/

Up-regulated or higher (76):
FOXM1, NPRL3, TXNRD1, MELK, ARHGAP28, ITGB4, ANAPC5, KIF22, IER3IP1, FOXC2, TFCP2, PRCP, RPA1, CDV3, GRK6, PRX, TGFB2, IGHM, CD44, ATP8B2, IL16, SYTL2, PPFIBP2, ZNF10, GAPDH,
OGT, ZRSR2, IFI44L, NPHS1, RGS9, KCND3, TM4SF1, DICER1, PPIA, PTPN22, LAMA1, NR4A3, KIF18B, PTMA, LAMC3, NPHP4, NR4A2, LAMA2, REEP4, PPP1CC, HSPA1L, C11orf71, TCF3, COL4A3, NPEPL1,
DDB1, NUDT21, KNG1, UTP14A, JUN, CORO1A, LOC100507009, NPHS2, HNRNPA3, ZNF93, CYLD, ZNF512B, PHGDH, MPP3, PLXNB2, ALG12, HSP90B1, TOX4, RREB1, HUS1, ETF1, APAF1, ZNHIT1, IFT81, HSPG2,
HSPH1

Down-regulated or lower (78):
ATG3, FMO2, CHEK1, LIPA, ASMT, FHL2, GNG11, EP300, EPAS1, HTR3A, CASP10, ZC3H7B, CASKIN2, ANKRD12, ATP2B1, BCAP29, ERG, CISD1, DEPDC5, TFDP1, NALF2, AMPD2, KAT6A, FLOT1, ARHGAP35,
USP14, CLN3, ADAM11, ATP6V1D, DPH2, JMJD6, PAX8, BCAT1, ARID3B, AMIGO2, ATXN7L1, BIRC2, CNOT4, HLA-B, GABRA4, CPS1-IT1, ATP6V1C1, SSBP2, HESX1, CDK13, PRKAR1B, CES2, ADAR, PLA2G15, PUM2,
GPRASP3, CACNB1, PLEKHH3, AMMECR1, AGK, BLOC1S1, AKR1C1, BABAM2, ATF4, BLNK, DLGAP5, DECR1, CIB2, CCDC33, BAHD1, ALPK3, EHD1, PGM1, B3GALT1, HLA-DPA1, CACNA1I, DHRS2, APPBP2, FOLH1, ARTN,
CD81, CCHCR1, NOS3
